# Dimethylfraxetin

Organism: Homo sapiens
Source: Enrichr library Proteomics Drug Atlas 2023
Set type: proteins whose abundance changes after treatment with a compound
Resource: https://www.nature.com/articles/s41587-022-01539-0

Up-regulated or higher (144):
ADAM22, ALDH3B1, ATP8B3, B3GALNT2, B3GNT2, BMP1, BRAP, CACNA2D2, CASP2, CCDC14, CCDC150, CCDC170, CCDC9B, CCNF, CENPM, CEP295, CLOCK, CNTLN, CTNNAL1, CTNND2, DDHD2, DERPC, DGKD, DNAH14, DUOX1,
ECT2, EFCAB14, ENC1, ENOX1, F3, FAM110A, FBXO5, FGG, FLYWCH1, FYN, GALNT13, GATA6, GNL3L, GON7, GPX8, GRK6, GRTP1, H1-4, H3-3A, HNRNPR, HSPBP1, IFITM3, IFRD2, IKZF5, ITGB5,
ITPR2, KIAA1210, KLHL25, LIME1, LOC400499, LRR1, MAF1, MAFF, MALSU1, MAZ, MBOAT2, MEST, MEX3A, MGA, MICOS13, MRPS24, MYBL1, MYH4, NECTIN3, NEDD4, NEK2, NPHP1, NPRL3, ODC1, ONECUT3,
ORC3, PDE7A, PECR, PITPNC1, PKM, POLR2J, PRIM2, PROSER3, PRR3, PTP4A2, PUM1, QTMAN, RAD51, RASGRP2, RBBP8, REST, RFX7, RHOBTB3, RNFT2, RPE, RPS27A, S100A10, SAV1, SEC14L1, SEMG1,
SENP3, SFXN5, SLC1A3, SLC35F2, SLC38A5, SLC39A3, SLF1, SMAD2, SMAD9, SNRPF, SP100, SPATA13, SPOP, STK11, STX6, SUSD2, TAF10, TAF1A, TAF2, TCEA2, TCF19, TENT2, TLE1, TMEM131L, TRIP13,
TUBGCP5, TULP3, TWSG1, TXNL4B, UBXN2A, UEVLD, USP48, VRK1, XTBD1, XYLT2, ZBTB9, ZFHX3, ZNF12, ZNF121, ZNF142, ZNF761, ZNF77, ZNHIT6, ZWILCH

Down-regulated or lower (145):
AAMDC, ADAMTS14, ADCK5, ADIRF, ADPRH, ALPK1, ANKRD16, APOBEC3G, APOE, BAHCC1, BBS9, BCL6, BCO2, BLOC1S3, BTN2A1, CALD1, CALU, CCDC134, CCDC85B, CDC42EP2, CDC42SE2, CDKN1A, CNBP, CNNM1, COL11A1,
COL2A1, CRIM1, DBNL, DDAH2, DHRSX, DPH6, DPYSL2, EIF3C, ENY2, F2, FAM185A, FAM241B, FARP2, FTL, FURIN, FZR1, GALT, GCC1, GDF15, GLA, GOLGA4, HBA1, HINFP, HMOX1, HSH2D,
IFT56, IGFBP5, KANK3, KCNN4, KIAA1217, KLC3, KLHDC3, KMT2B, KPTN, LRFN3, LRRCC1, LYPD3, MADD, MBP, MDP1, MISP3, MLXIPL, MSRB2, MTFR1L, MYBPC1, MYZAP, NAA80, NDRG1, NEK4, NFE2L2,
NFXL1, NGFR, NRBP2, OASL, PCDH1, PFDN1, PGPEP1, PIP4P1, PITX1, PLA2G12A, PLAAT3, PLAUR, PLEK, PPP1R15B, PPP1R3D, PSAP, PXN, REPS2, RFX5, RUSC2, SERINC5, SERPINI1, SIRT6, SLC16A6, SLC6A17,
SP140L, SPNS1, SS18, SSR3, STMN1, STMN2, SYNPO, TAB3, TACSTD2, TFDP2, TGFB1I1, TIMM10, TIMP3, TM7SF2, TMEM184A, TMOD2, TMSB10, TNFRSF6B, TNKS2, TP53, TPM1, TPST2, TRIM62, TSC22D1, TSC22D4,
TSSC4, TUBAL3, VWA5B2, WSB1, ZBTB3, ZBTB47, ZNF227, ZNF236, ZNF414, ZNF503, ZNF526, ZNF616, ZNF624, ZNF646, ZNF654, ZNF697, ZNF740, ZNRF2, ZRSR2, ZYX
